# K562 PCI-34051 10NM 24H

Organism: Homo sapiens
Source: Enrichr library Sciplex Drug Perturbation Signatures 2025
Set type: genes differentially expressed after treatment with a drug or compound
Resource: https://jaspar.elixir.no/

Up-regulated or higher (499):
ABCC1, ABCC4, ABCF2, ACACA, ACBD3, ADD2, ADGRV1, AK1, AK8, ALPK1, AMMECR1, ANK1, ANK3, ANKRD12, ANKRD17, ANKRD27, ANO10, ANXA1, AP2B1, APLP2, ARHGEF12, ARID1A, ARID3A, ARL15, ARMH3,
ASH2L, ATF7IP2, ATG7, ATM, ATP11A, ATP6V0B, ATRX, ATXN2, BANP, BARD1, BAZ2A, BCL2L13, BCR, BLTP1, BMP2K, BMPR2, BRI3BP, BRIP1, BSG, CA8, CAB39, CALU, CAMKMT, CAND1, CBX1,
CCDC18, CCDC6, CCNI, CCNY, CD47, CDC14A, CDC42, CDC73, CDKAL1, CDR2, CEP162, CEP350, CHD4, CHD7, CHST11, CLEC16A, CLHC1, CLIC1, CLPX, CMBL, CNKSR3, CNOT2, CNST, COA1, COMT,
COPG2, CORO2A, CREB3L2, CSDE1, CSNK1A1, CSNK2A2, CTSB, CUL1, CUX1, CYB5B, DCAF6, DCAF7, DDI2, DDX10, DEK, DENND5A, DENND5B, DENR, DERL2, DESI2, DHRS7B, DMXL2, DNAJC17, DOCK8, DOCK9,
DTD1, DYNC1LI2, DYNC2I1, DYRK1A, EEA1, EEF2K, EFCAB10, EHMT1, EIF3A, EIF3B, EIF3D, EIF4B, EIF4E, EIF4G2, EIF4G3, ELOVL6, ELP4, EMSY, ENO1, EPC1, EYS, EZH1, EZR, FAM13B, FAM222B,
FAM78A, FBH1, FBXL13, FBXO46, FBXO9, FHIT, FLNA, FLNC, FLOT2, FNDC3B, FOXP1, FRMD3, FRYL, FTH1, FUS, FXYD5, FYCO1, GALNT15, GAPVD1, GATA2, GDF15, GLG1, GMPR, GNAS, GNGT1,
GOLGA4, GOLM2, H1-10, H4C3, HBG1, HBG2, HCFC1, HDAC9, HDGF, HEPH, HERC2, HLA-E, HM13, HMGA1, HP1BP3, HPS4, HSP90AB1, HSPA4, HYCC2, ICAM1, IGF1R, IGF2BP1, INO80, INO80D, IP6K1,
IRF2BPL, IRF3, ITFG1, ITGA5, JMJD1C, JUP, KARS1, KATNA1, KCMF1, KCNQ5, KDM2A, KDM4B, KDM6A, KIAA1328, KIAA1958, KIDINS220, KIF18B, KIF20B, KIF21A, KIF2C, KLHL18, KMT2A, KMT5B, LARP1, LARP4,
LGR4, LIMD1, LIMK1, LIN28B, LMNA, LONP1, LRP10, LRSAM1, LSM12, LUC7L3, MAN2A1, MAP3K20, MARCHF6, MARCHF7, MARK2, MAZ, MBD4, MECP2, MED25, MFSD11, MGA, MIB1, MICU1, MIPOL1, MLLT6,
MLXIP, MMS22L, MORC2, MPHOSPH10, MRPL48, MTDH, MTMR3, MTO1, MYO18A, MYO18B, NASP, NDC80, NDUFB2, NDUFB7, NDUFS3, NECTIN2, NFATC2, NFATC3, NFIA, NGLY1, NIBAN2, NOLC1, NPM1, NQO2, NR6A1,
NSUN4, NUCB1, NUCB2, NUP88, OSBPL8, P4HA1, PACS1, PARD3, PCMT1, PCMTD1, PDE8A, PDIA4, PDS5A, PEX14, PHIP, PHKB, PHYKPL, PICALM, PIK3C2A, PIP4K2A, PKN3, PLEC, PNISR, POGZ, POLDIP2,
POLK, POLR1A, PPDPF, PPM1E, PPM1G, PPP1R12A, PPP1R15B, PRCC, PRDM2, PRIM2, PRKAR2A, PRKX, PRMT2, PRR14L, PRRC2B, PSEN1, PSMA1, PSMA7, PSMB2, PSMC6, PSMD1, PSMD11, PSMD14, PSMD2, PSMD5,
PSME4, PSPC1, PTGES2, PTGES3, PTK2, PTMA, PTPRC, PTTG1IP, QKI, QRICH1, RAB11FIP1, RAB14, RAB1A, RAB6A, RACK1, RAI14, RANBP2, RAP1B, RASA2, RBBP6, RBL1, RBM41, RBM6, RC3H1, RCC2,
RFX3, RHAG, RHPN2, RICTOR, RNF10, RNF111, RNF149, RNF213, RNF217, RPL11, RPL12, RPL15, RPL19, RPL23A, RPL27, RPL37, RPL37A, RPL38, RPL5, RPL7, RPLP2, RPN1, RPN2, RPRD1A, RPS10,
RPS11, RPS19, RPS2, RPS21, RPS23, RPS3, RPS8, RPS9, RRBP1, RREB1, RSL1D1, SAE1, SAMD8, SBNO1, SCAP, SCFD2, SDE2, SEC24A, SENP6, SERGEF, SERTAD2, SET, SF3B1, SFMBT2, SIRAL2,
SLC19A1, SLC1A5, SLC25A13, SLC25A21, SLC30A7, SLC35D4, SLC35E1, SLC38A1, SLC38A5, SLC39A11, SLC39A14, SLC39A4, SLC7A11, SMC4, SMG1, SMG5, SMYD2, SMYD4, SNRPE, SNX4, SNX5, SNX6, SOD2, SON, SOX6,
SPATS2, SPG7, SPNS1, SPPL2A, SPPL2B, SQSTM1, SREK1IP1, SRGAP2C, SRPK2, SRRM1, SRRM2, SRSF4, SSBP2, SSBP4, SSH2, SSR1, STAM, STEAP1B, STIM1, STMN1, SUGP2, SWI5, SYNCRIP, TAC4, TAF4B,
TAGLN2, TANK, TAX1BP1, TBL1XR1, TBPL1, TCF25, TEAD1, TET1, TEX2, TFB2M, TFPI, TFRC, THADA, THRAP3, THRB, TIMM23, TMBIM6, TMEM123, TMEM131L, TMEM41A, TNFRSF10B, TOP1, TOX4, TPI1, TPT1,
TRAF3, TRIM37, TRNAU1AP, TSC22D2, TSEN2, TTC17, TTC21B, TUBB, TUSC3, TXN2, U2SURP, UBAP1, UBE2D2, UBE2E1, UBE2H, UBE2K, UBE2L3, UBE2R2, UBR5, UGGT1, URI1, USP14, USP20, USP4, USP6NL,
UVRAG, VPS53, VRK2, WDR33, WNK4, XPO1, XRN1, YARS1, YME1L1, YTHDC2, ZDHHC14, ZFPM1, ZFPM2, ZHX3, ZMPSTE24, ZMYM2, ZMYND8, ZNF124, ZNF195, ZNF207, ZNF277, ZNF623, ZNF706, ZRANB3

Down-regulated or lower (499):
FAF1, PDIA3, UBR2, TGOLN2, FBXW7, TCP1, GCC2, FBXL17, CDCA2, FPGS, RHBDD1, MAPKAP1, HNRNPC, GART, XRCC5, NEK1, MUSK, HSPD1, SOS2, BCAP31, PKIB, GNB1, CCND3, ITFG2, OLA1,
KTN1, WSB1, PRRC2C, ACTN4, MAP7D3, POLD3, EZH2, TOP2A, DECR1, EPG5, PPARD, TTC28, SDF4, CENPP, FAM171A1, PHF20, FKBP5, ATF5, YES1, ATL3, CAMSAP1, TTC7B, TESK2, PHTF2, GDA,
CAP1, DTNBP1, ZSCAN5A, ATP6V1E1, ARFGEF1, STT3A, MAP3K5, VPS13B, CAPZA2, ZBTB11, TAOK3, ARHGAP6, SDHB, DNPEP, COPA, FAM13A, TULP4, BCAT1, MRPS18B, PCNP, ACAP2, GCLM, TFCP2, ITSN2, GLO1,
H2BC8, ZNF326, SFXN5, MBNL1, CPEB4, SKP1, COPE, EXOC4, MTF2, ACO2, VIM, ST6GAL1, SZRD1, UBE2V2, PTPN7, TENT2, MSMO1, COMMD10, DCAF5, P4HB, RABEP1, MRTO4, HNRNPA3, ZMYM4, IARS2,
RUNX1, ASCC1, DSG2, FNDC3A, HECTD4, IQGAP1, BRCA2, ITGB3BP, WARS1, RORA, PTBP3, AGPS, PARP1, ATXN7L1, NKTR, PIGB, MTREX, ATP2A3, LSM14A, DNAJC1, MYB, ODR4, MVD, YWHAG, SSBP3,
CADM2, TP53BP1, IL23R, PRKCB, TRAPPC8, TAPT1, RABGAP1L, ECHDC1, MON2, PAXBP1, IQGAP2, USP34, TNRC6B, CHCHD3, RNF138, ORC5, PPP4R1, REV1, PI4KA, AGAP1, EPM2AIP1, USP24, CUL4B, TNPO1, TAMM41,
HNRNPD, PPHLN1, MAST4, GNPTAB, RAD23B, TRAPPC12, MAPK6, ARHGAP15, SLC20A2, LSM8, XPNPEP3, LMBR1, BMAL2, KLHL22, MAP4K3, ANKS6, PLEKHA2, TBCK, SMC1A, CPED1, TFDP2, ROCK2, ATAD5, RNF24, FAF2,
MOB3B, ADAMTS3, BRAF, ZEB2, YTHDC1, USP32, MTCH2, DROSHA, KATNBL1, DPY19L3, XRCC2, DSTYK, ZNF451, CRPPA, CCDC57, KNL1, PLD3, OPA3, MCPH1, ACSL3, NEDD4, SPG11, DCAF10, LDLR, CWF19L2,
NUP54, ADGRE5, ANKMY2, PPP1R21, CENPC, MAML2, NCOA3, RB1CC1, NDUFAF2, FBXL20, STON2, TOP3B, ABHD2, SCMH1, ERP44, HMGCS1, DOCK2, MINDY2, SIPA1L1, TCF12, MBTPS1, BCL2L1, EXOC6, WAC, PLS1,
SCD, CCDC91, MEIS2, ATF6, LPIN1, CERT1, CBFA2T2, KCTD20, SELENOF, RAD51B, ITPA, HDAC7, WDFY2, METTL8, KIF2A, SLC2A1, GGT7, NUMB, RPS18, RC3H2, CREBBP, PSME3IP1, MARK3, KANSL1, CALR,
TMOD3, ACSS2, ZFAND3, KIF18A, PARN, CEP85L, ATP6V1D, MMP12, RAB31, ATP6V0A2, STX12, ANO6, ZNF407, RASSF3, NDUFS4, CTDSPL2, ANKIB1, TRIM56, ECE1, BACH2, PPIH, EPS15, RPRD2, BAZ2B, MTCL2,
SEC22A, SATB2, RANBP9, NDC1, EPHB6, TRPC4AP, SLC2A3, CALN1, ANP32B, ORC4, PPP6C, ATAD2, CFAP20DC, GRB2, DTL, RHBDD2, KPNA1, DAPK1, PRKDC, TNIK, TSLIG1, SPTBN2, ZCCHC7, ESRRB, SMARCC1,
PIP5K1A, SS18, DIP2B, SKA2, RSF1, TOMM40, H4C8, RAD9A, DYNLRB1, SAMSN1, CAPZA1, TM7SF3, NPEPPS, YEATS2, BICRAL, MAN1A1, NCOA2, MTPN, ETV6, MIA3, EIF3H, AP3D1, ACOX1, NIPSNAP2, TAF1,
UBE2E3, IKZF1, PRAME, ST3GAL3, STXBP5, CLASP1, NLRP1, SETD2, BMPR1A, MYO3B, PAPSS1, EXOC1, RTN4, FKBP15, CLIC4, GABRE, ADAM10, DCAF17, TMEM230, SDCCAG8, MEF2C, EMC1, WDR44, DLGAP3, WASF2,
CERS6, HSP90AA1, FUBP3, MYO16, SPRED2, KNTC1, CHD1, KCNK5, GBE1, RPS6KA3, TBCD, ERCC3, TCEA1, USP25, COP1, USP12, YIPF6, LRPPRC, WDR70, SREBF2, CUL3, NIBAN1, CASS4, MAP4, CENPE,
POTEF, ALG8, KIFC3, PCM1, PLCL1, NCOA1, ZNF800, CEP192, POLA1, ZFYVE9, MAP7, RHOH, PHF14, ARL6IP6, CFAP44, FTL, SLC6A6, CCNL2, CSE1L, UBE3A, CMPK1, RPL18, RBBP8, RAC2, HYOU1,
PEAK1, BRCA1, UFD1, SMIM44, PRKCA, ILF3, AP3B1, PDZD8, RPS6KA5, FGF13, SUMF1, DGCR2, HNRNPA2B1, SNRPD2, DDHD1, BLTP3B, OGT, ZNF106, CDC50A, AAK1, PGM3, NBAS, DCP1A, CFLAR, RNF121,
SUPT3H, ATP5F1B, LRCH1, ZFR, DAG1, FDPS, EVL, PARD3B, PPA2, CMIP, NSMCE1, NIPBL, TYW1, ACTR3, SMC5, RPUSD3, NUP62CL, EDARADD, GMPS, KIAA0319L, CFAP161, PLIN3, PSMC2, STK40, ATP1B3,
AMBRA1, SSX2IP, UBR1, AFF1, NT5C2, GAB2, RUSC2, SYNRG, ADARB1, GATA1, NCOR1, ECPAS, TIMP1, UBN1, ZNF148, CCDC88A, KDM7A, TGFBR3, LRP12, RDH11, MED13, MTERF1, SMYD3, ATG10, TPM3,
DNM2, INTS6, RCOR1, IDE, FBXW8, PDLIM5, WDPCP, PAFAH1B1, MYO1D, RBMX, EEF1D, GLMN, MARCHF3, YAF2, DOCK11, SNRNP70, H2AC6, RPL22, CENPB, BDP1, RALGAPA1, LIMS1, ASAP1, SGMS1
